Set: SOCS5
Species: Homo sapiens
Database: Harmonizome dataset CM4AI KOLF21J CRISPRi Gene Perturbation Atlas
Description: suppressor of cytokine signaling 5. The protein encoded by this gene contains a SH2 domain and a SOCS BOX domain. The protein thus belongs to the suppressor of cytokine signaling (SOCS) family, also known as STAT-induced STAT inhibitor (SSI) protein family. SOCS family members are known to be cytokine-inducible negative regulators of cytokine signaling. The specific function of this protein has not yet been determined. Two alternatively spliced transcript variants encoding an identical protein have been reported. [provided by RefSeq, Jul 2008] (NCBI Entrez Gene Database, 9655)
Set type: gene perturbation
Association: gene-gene perturbation associations by differential expression of gene A following perturbation of gene B
Measurement: gene expression by RNA-seq

Increased expression (262):
SCT, TTLL2, PRB3, UAP1L1, PTGER2, CCDC17, PPP1R3A, SLC2A5, FAM153A, TSHR, CDHR4, PCDHGA5, DNAJC12, ABHD15, LAIR1, OVOL3, TMEM215, PABPC1L2B, RIBC1, LY6G6D, PAG1, NPB, NFE2, RAD21L1, ASCL2,
C19orf85, COL15A1, MUC6, PDE6C, GJB5, LILRA4, FGF23, GJB2, CDKN2B, GPR55, FAM167B, NXPH4, RASL10A, AZGP1, CD163, WNT3A, SLC26A9, AADACL4, FETUB, GNAT1, CRIP1, PECAM1, CRYGB, AVP, MPO,
SPACA3, CHRNA10, EPHB3, ERAP2, NOTUM, ABCG5, CD300A, OLIG1, OLIG2, NEU4, PRDM13, CA1, ARHGEF15, NRROS, THRSP, CXCL1, FGF9, LOC124900192, POU2AF2, TMEM225B, DNAAF8, GK3, DNAI7, CES4A, ST6GALNAC1,
CMA1, PNLIPRP2, PLN, SPAAR, INSYN1, LOC124902436, SPATA31G1, SPMIP1, TEKTL1, SPEGNB, THSD8, PRR20G, SPEM3, FAM240A, C17orf114, PRRT1B, OR2T8, TBC1D3L, PROX2, DAO, CHRD, ERVFRD-1, FRMD7, CES1, GJA3,
HLX, HRH4, HMGCLL1, ENPP6, C3orf80, MEOX2, ULBP1, KCND3, LGSN, STARD6, CCR1, PIWIL3, MIP, ZNF773, AWAT1, ZNF575, TMEM233, STKLD1, FAM161B, AGR3, THTPA, AQP6, CYP2C18, S100Z, ADAMDEC1,
TIGD3, MKRN3, WFDC1, SLC6A17, SLC11A1, KLHL6, HCRT, GP2, FOSB, ZNF471, RORC, APOD, GAL3ST2, CCL25, HAMP, SUPT20HL1, CDH17, RGSL1, CPA3, MAB21L1, CLEC4A, CD27, CD28, NMBR, TSPAN19,
OPTC, KCNA5, KCNA7, ACSS1, TTC22, SOSTDC1, PRSS33, NTN5, ENTPD8, PCDHGA2, P2RY13, COX7B2, DNTT, GSDMC, PDZRN4, FBXO40, RELN, SCNN1B, SYT5, IL33, CD22, R3HDML, PXT1, RNF224, TRPM1,
ZBED6, TMPRSS13, ACAN, NLRP5, KIF19, XCR1, PPP1R3D, ADAM20, TCN1, GPRC5A, SCN3A, SLC24A4, SPDEF, OR56B1, NTSR1, HRG, LANCL3, C9orf50, PLGLB1, ZFTRAF1, ZNF524, HIP1R, SLC6A6, ACOXL, JAGN1,
RNF41, ANKRD50, SCUBE1, SH3RF2, CFAP73, ZNF816, FER1L5, ANKMY1, MICOS10, GRIP1, IDH3B, IQSEC1, NFKBIB, ZNF215, MICALL2, BCAS1, FBLN5, TMEM65, AIM2, CAB39L, ABCA3, LMNB1, ZCRB1, PDCD6, S100A10,
RPTOR, APPBP2, RBM44, ZNF441, EIF2AK4, AP3M2, RGMA, CD2AP, HTR6, C19orf25, TUG1, FAM114A2, ZNF638, CENPO, CISD2, CCAR1, GABRE, JOSD1, CCDC40, VCPKMT, SIL1, GRIA3, CHRNE, SNAI1, VANGL2,
PPP1R36, RBM10, C2CD3, ARMCX4, SUPT5H, OGFOD2, FAM199X, DNASE2, RUSC2, AGAP9, ARMC8, GYPC

Decreased expression (126):
C4orf51 IFT70A ADAP2 JOSD2 C17orf107 GAB3 SLC14A1 YY2 CFAP99 LTBP2 SVOP SHISA7 KCNJ10 MAFA NLRP10 GSG1 ZNF396 LRRC56 CASR DNAJB7 ZNF296 GJD3 GFY ITPRID1 TAFA3
NAT2 JHY BHMT ABI3 SMIM45 VAV1 SCUBE2 LCN2 SMTNL1 PDCD1LG2 CD37 VASH1 MCCC2 NDUFC1 ZMYND8 ZNF611 MET EHHADH CASZ1 DPM2 SLC5A8 ACP3 ADGRF3 ITGB4 ATP6V0A4
AGPAT2 MFHAS1 MTSS2 NR1D1 ARHGEF10 CDC25B CHCHD5 TIMM17A CNTNAP3 GPD1L ARHGEF26 CTDP1 INTS2 ZBTB7B SAMD10 RLF TMEM200C RNF157 LACC1 PLK3 CRACDL KIF23 BST1 SLC2A12 NOTCH1
EVA1A CLYBL MSL1 INMT PROM2 ZBTB7C ZNF750 WDR33 ARL1 LYRM2 KLHL27 GGT7 FXYD7 CALCOCO1 CDH20 TIFA EIF4EBP1 DTX2 DHX8 PIGT ISG15 PPP2CA SMARCAD1 PIGV CAD
OSGEPL1 ZNF35 AZI2 HNRNPH1 TGFBR2 COPS5 SLIT1 SENP7 PDE4A PCNT PEX6 LIN9 FBN3 BPTF IL1RAPL1 SRSF5 DNLZ RGS14 KLF7 ARMH4 DNAJC27 DRC8 CPPED1 EGFL7 SLC22A5
KREMEN1
